Astragalus Polysaccharide Berberine Ir-Hepg2 GSE139929 2
Homo sapiens, Enrichr library RNAseq Automatic GEO Signatures Human

Study: GSE139929
Set type: genes differentially expressed between conditions of a GEO RNA-seq study

Up-regulated or higher (250):
BCAN WDR74 PTCH2 TMSB4X ATOSB IQSEC2 TENT5B ADGRG1 MYPN SCNN1D CAV1 NICN1 ANKRD29 BRD3OS SYNPO SPON2 DOCK8 SERPINB5 RASD2 ABCG2 TLN2 COL6A1 C1QTNF12 SLAMF7 LRRC20
KRT80 KRT81 SPINK6 MOSPD3 ARHGEF10L C6orf132 RMI2 LA16C-431H6.6 MFGE8 FGF5 MMP2 CCDC33 HCFC1R1 CMAHP CD68 TSPAN8 CFB RP11-1070B7.1 DCAKD ROM1 CTD-2105E13.6 RIMBP3C LTB4R PDCD1LG2 CAPN5
AMIGO3 AC124312.1 PLLP MPZL3 BMP1 DGCR2 RP11-463D19.2 ARHGEF40 NTN4 LRP11 ABCA1 CRB3 TSPAN1 RBM20 CDC42BPG DKK1 FGFR1 SQOR CRYBB3 MTHFR SPOCD1 MYH16 SMIM30 UBTD2 PPM1J
CTC-571O20.1 CEACAM16 BMF MICOS10-NBL1 MB21D2 SLCO2A1 MYCL UBE2L6 ROS1 ULK1 AOX1 LPCAT3 FAH ITGB2 TNS2 COX6B2 PLXNA2 TINAGL1 GPR153 PROS1 LRFN1 ADGRB2 USP20 TEN1 ELFN2
STPG3 RASA4B PRDX3P1 MAPRE3 ECM1 ATP2A3 CDPF1 CT45A5 TMEM42 MYO1G LINC03124 C7orf25 ADAMTS6 MYO18A DCBLD2 SH3PXD2B CD40 HMOX1 INPP4B ANXA6 ANXA10 TSPAN10 GRAMD2A MOSPD1 ANXA1
CGB8 DCN PROCR RPL36A-HNRNPH2 ANPEP MME SH3RF2 TGFBI TRNP1 OPN3 DIRAS1 ASIC1 SH3BGRL3 SMIM3 DYSF F11R COL5A1 PDE4A MESP2 ORAI3 LPAR2 CORO6 AL360294.1 AL513412.1 SRMS
ASMTL GM2A ANXA9 BIRC7 BORCS7-ASMT PADI1 B3GNT3 DNAJC12 ABCA7 LOXL2 CPA5 NEIL2 PCED1B TRPV2 NOXA1 QSOX1 AC009133.22 SPEG CLIC3 SLC12A8 AC007325.4 SERPINE1 CLU RP11-2C24.9 HENMT1
LRRC26 TMT1A CTD-2553L13.7 SLC35F3 COL24A1 ABHD14B AHNAK2 DMBT1 NES ICAM5 ADAMTSL4 TMEM141 DGKI MAL2 EIF3CL TPST1 APLP1 ASB9 SERPINB7 CDKN1C SH3TC1 HID1 CSPG4 PMS2P9 IQCN
TMEM267 IL17RE PTPN22 IL4R LRRC3 RP11-212D19.4 HCG4P5 AC129492.1 BBS12 AL161905.1 ACE CFL2 MTND2P28 PSMB9 IFI27L2 COPZ2 SEMA6B RPL23AP1 RP11-369K16.1 CNTNAP1 UBA52P5 FBLN2 ETNK2 TSPAN14 KIR2DL5A
SLC44A2 LIPA TSPAN12 LMO1 SPOCK1 WBP1LP2 DKK3 SAA2 CDA GLP2R IL7R S100A2 IFITM1 REEP4 CEBPB DECR2 CDAN1 AGT RP11-385D13.1 RIMBP3 RP13-608F4.5 SHISA2 DDB2 RAB20 UBE2E3

Down-regulated or lower (250):
GAPDHP39, CFAP44, LAMP3, RP11-216L13.21, ANGPTL4, AGPAT5, SNX32, CKMT2, GPATCH4, ZNG1B, AC005042.2, TNNC2, AC003002.6, NBPF12, AC092881.1, ZNF473, CCT6A2P, ESR2, CH507-9B2.2, ARHGAP18, RHBDL2, WDR17, TAS2R64P, L3MBTL1, MTCYBP32,
WASHC2C, RPSAP51, GABBR1, FGG, SCAF4, CHD3, PLCXD3, PCK1, NPHP3, TAS2R14, BMS1P1, CTC-448F2.6, MTND5P10, GRHL2, ERRFI1, GPX1P1, NCALD, RGPD6, ASS1P6, KIR2DL5B, TCEA1P2, PON1, GSTA7P, ZFHX4, GUSBP9,
TTF2, ENOSF1, TMED6, RP11-383G10.3, AP000866.1, ATP6V0A2, RP11-763B22.3, PLEKHG4B, OLAH, PFN1P8, LRRTM2, SIRAL2, PAH, GPR75-ASB3, FYRD1, UGT2B15, SVIL, ITIH3, NEURL2, RP11-1035H13.3, ALDH7A1P1, HPD, COA7, NFIB, TEX14,
RP11-677M14.6, RP11-119H12.1, MRPL48, ALDH1A1, SERPINC1, IGFL4, ADAMTS1, ZNF202, HNRNPA1P68, OR51I1, CYP2D7, FLRT2, HMGCS2, RP11-1012A1.7, MUC5AC, AVIL, SLC2A3, OR51J1, RP11-108K14.8, GTF2IRD2P1, SAA1, APOA1, C3orf49, RPL12P20, PRAG1,
GABRB3, ZC3HAV1, CIPC, ST18, VTN, ZNF382, TBC1D27P, RIMKLBP1, CP, SMG1P1, FAM156A, PDK1, ING2, EXOSC3P1, UBE2L2, PZP2P, RP11-617J18.1, CCDC74B, TPTE, ZSCAN20, WFDC1, RP11-493E3.1, ACTA2, CGA, RNF113B,
NAA16, NOL8, PIEZO2, SHANK2, CCSER1, ZNF548, GPX2, PAPOLG, SVEP1, RP11-697E2.6, NUTM2D, DYNC2I1, AL109923.1, CTD-3088G3.8, TAT, NUCLEOLIN, RP11-201K10.3, WAS, FAM186A, SMG1P2, RP11-347C12.1, AGAP5, TERF1, SPDYE10, ACTG1P18,
GUSBP1, RGPD2, IGHVII-30-43, ZDHHC21, GC, RP11-274B21.2, TPTE2P6, APOB, CYP2C8, FRMD4A, RPS20P4, NR4A2, CCDC43, RP11-330M2.4, PCF11, HYPK, NDRG2, RP11-55J15.2, CTD-2331H12.8, ALDOB, LILRA6, AC000367.1, CFAP65, PLCL2, OPRM1,
F2, SLC16A6, RP13-104F24.3, TBC1D3I, SLIRP-OT1, RP11-12A20.6, ALDH5A1, RP11-74M13.4, VENTX, POM121B, EDN2, TMEM213, RP11-529K1.3, TMEM105, GSTM5, CD180, CYP2E1, RASGEF1B, SCML2, MFAP5, EPHB1, CHD1L, KCNJ6, NAALAD2, NRN1,
NBPF5P, CTD-2349B8.1, CHMP4BP1, CFAP221, CCDC158, CTD-2135J3.4, UOX, RP11-160C18.2, TRAF3IP3, RP11-226E21.4, FAM20A, NEK5, SRRM1P3, FAM3C2P, ANKRD20A9P, NDRG1, NEGR1, ASPN, ANKRD55, IL2RG, FTH1P24, CES1, ZDBF2, AP000275.65, ACSS1,
SETP12, MAT1A, CTC-429P9.4, PLA2G4C, ARG1, BMS1P4, SPINK5, ARID2, S100PBP, ADH6, AHI1, PDPK2P, RIMKLB, RP11-759L5.2, RP11-795F19.5, BGLAP, SLC7A5P1, NPIPB3, ABRAXAS1, DNAH17, RAB5CP1, PRKAA2, GJB1, DMGDH, ZNF480
